Gene set: A549_Valproic acid sodium salt_1µM_24h
Species: Homo sapiens
Database: Harmonizome dataset Sci-Plex Drug Perturbation Signatures
Description: Valproic acid sodium salt 1µM perturbation in A549 cell line at 24h timepoint (Sci-Plex)
Set type: drug perturbation
Association: gene-drug perturbation associations by differential expression of gene following drug perturbation
Measurement: gene expression by RNA-seq

Increased expression (500):
PDE4D, KRT18, GAPDH, ACTN4, RAB10, RAD51B, S100A6, ALDH3A1, TEAD1, ANXA1, KRT8, PKM, PDE4B, GNPDA1, ARHGAP11B, GLIS3, SERPINE1, S100A10, MYO10, RFX7, KRT81, NCOA3, CD44, ZBTB20, PARD3,
NFIA, ARHGAP18, CENPP, NRCAM, GPC6, BMAL2, MGST1, ZNF367, ZNF609, TCF12, BCL2L1, CERS6, TCF7L2, RBM47, PRKDC, LIMS1, MYO9B, UGDH, MED13L, EREG, CCDC14, VTI1A, FBXW11, FGD4, AK1,
CHCHD3, CLASP2, NAMPT, PDE7B, ATRX, TBC1D8, PRAG1, TBC1D5, SLC25A2, SRPK1, TOP6BL, ASPH, MBOAT7, CCND3, CNTLN, ANXA2, CSE1L, TTLL10, PPP1R9A, FAM120A, NRIP1, WASHC4, SLIT3, SLC7A5, GCLC,
BLTP3B, TXNRD1, KIF21A, MAP4K4, MAML3, BRIP1, DOCK10, AFG2A, CHCHD2, PTPN4, SSH2, MYL6, TCF20, TRIM28, MARCHF7, ANKRD11, BASP1, HEATR5B, RABL6, ZNHIT1, ATXN10, KIF18B, MPHOSPH9, FOXJ3, CDC25C,
RBFOX3, FAM13B, GMPS, ITCH, SERBP1, IGF1R, SIK3, RAB6A, DCBLD2, CDC42BPA, ZFR, SLC3A2, TBC1D14, ARID4B, CMIP, FRK, CACNB4, LRP8, ADGRA3, ATAD2, GALNT2, PLEKHH2, CAMSAP2, KDM2A, AZIN1,
MORC4, NEIL3, TRAPPC9, NSRP1, GABRB3, PLCH1, PBX1, INVS, WWOX, ARIH2, RAB3GAP1, NONO, LPP, RUSC2, DNAJC7, FANCL, SSBP2, DIAPH3, FBXW7, MLLT10, SKA2, LMNA, CCDC88A, CENPI, AHCTF1,
MCM8, TK1, PCDH9, SEC11A, PUM3, RNASE3, PRIM2, TMED3, ARID2, EPC1, PRPF40A, GTF2H3, NOLC1, POGZ, ZBTB38, MKLN1, EIF4A1, CST3, EBF1, POM121, LRIG1, NDUFAF6, BCAR3, KANK1, RBL1,
HSPG2, ZMYND8, XRCC6, RCOR1, POFUT1, H1-3, NEDD4L, UBE2G1, HECTD4, PHF20L1, STIL, WWTR1, RNFT2, GRK3, TRERF1, CALR, SETD2, PRKCE, WDR62, EIPR1, CNNM2, DCAF6, MAGT1, FANCI, CHAF1A,
SHMT1, CUL3, PBRM1, GALNT10, CDC42SE2, PTPRA, DNMT1, BTBD9, PACS1, AURKA, TOP2A, BCKDHB, SH3RF2, IFFO2, SEC61A1, ERN1, RSRC1, SARAF, NKTR, SNX24, ACADVL, NCOA2, ZMIZ1, PDAP1, CAVIN1,
SCARB1, VCP, ALDH1A1, FNBP1L, EFNA5, SCFD2, SBNO2, EIF2AK1, SLC45A4, SLC25A17, ZZZ3, CENPK, ABTB3, CAPRIN1, ASH1L, PROC, ARHGEF11, FER, BUB1B, FAM219A, LGR4, COL27A1, CACUL1, LRSAM1, LDHA,
DYNC2I2, KIF3C, TMPRSS4, SLC35F6, PLOD2, WDR70, TMEM209, HSPA9, TUBB, MAP4K3, RTN3, TNPO3, TMEM135, TSR1, HSP90AA1, OPN3, MASTL, MAP3K14, LIMCH1, ABLIM1, CENPO, NEDD9, BAZ1B, CUX1, HMMR,
TUBD1, DEF8, TTC23, PRKCI, AP1S3, HSD17B12, CELF1, MACROD1, KIF18A, LRRC23, CDIN1, PFKFB3, MRTO4, SHQ1, NDUFB10, LIMD1, R3HDM2, MRPL24, CASTOR2, TYW1B, COPS3, NRF1, BTBD1, YWHAE, EEPD1,
LPCAT3, SHKBP1, DHRS3, CENPU, SDHA, ATG7, MYO1B, CPAP, HPS5, TTC17, HCFC1, MMS22L, COX5A, ARB2A, SPSB1, XPC, LAMA5, MNX1, RALY, NSD3, ELP6, MAST2, EIF4G3, ANAPC5, CDK17,
MALT1, RPL35A, PTPN2, TAF5L, ICE1, GON4L, NCAPG, ETFA, SUGP2, RRBP1, TLN2, RAB2A, NUAK2, ANKRD13C, CNOT1, AIRIM, TTC28, CSTF3, JAZF1, ZNF41, RRM1, PBK, TBC1D4, COMMD1, OS9,
GPAT3, EPB41L1, MELK, HNF1A, SRPK2, TIMP1, GMCL1, TNFRSF10D, NSD2, EXO1, POLE, OXNAD1, MAP4, ATXN7, MAP3K5, GPC1, MRPL20, BCL2L2-PABPN1, RSPO3, ROCK2, ZBED3, EIF4A3, XRRA1, LNPK, HJURP,
USP22, MGA, SAMD4B, PSMC3, MRPS26, BMP6, G3BP1, INAVA, AGPAT3, RBM39, NUP62, UFD1, PUM1, EIF4G1, CASP8, HSF1, ABI2, LRIF1, ZFAND3, FLYWCH1, PLPP1, ZNRF2, ERBIN, LARS2, NAPEPLD,
ACTN1, LMNB1, SREBF2, GNG12, TPCN1, LARP1, CC2D1A, SLC16A1, NLRP2, DHCR7, LARGE1, KRI1, ITGB3BP, TRAF3, NUDT5, SUZ12, RTN4, COX10, TASP1, ARL2, ITPK1, USP20, HHIPL2, UBTF, PSMB7,
RPL10A, TRAPPC1, TGFBI, TM7SF3, CDCA7L, ATAD2B, MAPKAP1, NALF1, PCSK5, MFSD11, SLC9A2, COL4A5, SNRPB, GAN, PHLDB2, POLDIP2, MPG, EIF3H, TAF15, KIF20B, BRCA1, AAR2, ACSL4, HEATR1, FAM13A,
ARID1A, DCP2, BAZ1A, STMN1, OST4, SRGAP2B, ASTN2, TAF3, ACTG1, ANAPC10, PEAK1, ZNRF3, TSC2, NCBP3, TPR, PEX26, NOP14, SCAI, DIS3L2, CNKSR3, SMG5, COX4I1, ZFX, SYTL4, AP2B1,
MTMR4, BMERB1, DHCR24, ROCK1, NDUFB9, CEP295, TGOLN2, ZMYM1, SON, ZFAND5, SQLE, ANKS1A, RAD18, NOM1, RAI14, POLR2B, CLPTM1, TMEM245, GEN1, MCM6, KIF14, RPS14, ARPC4-TTLL3, CTIF, MTOR

Decreased expression (500):
CA12, ABCC3, RHPN2, LPGAT1, MUC5B, NFAT5, GPCPD1, CACNA1D, CLU, BIRC6, KYNU, AKR1C2, SLC12A2, NRG1, EML4, CP, MTUS1, CNTN1, PDE3A, SIPA1L3, CNTNAP3B, RNF19A, RPL13A, RPS16, CLIP1,
TFPI, ERC2, SCD, IGFBP4, ARHGEF28, PAPPA, ANK3, GRAMD1A, TANC2, DENND4A, TNRC18, ARHGAP5, ERC1, RPS3, FOXP1, MCU, SPAG9, GPRC5A, AGR2, RPS11, PDS5A, EHBP1, SFTPA2, NCOR1, RAB1A,
PHGDH, PM20D1, NUFIP2, GLG1, S100A4, ITGA3, FN1, PLCB1, BMPR1B, PPIB, DOCK5, SVIL, AKAP13, RPLP1, CFH, SETD5, GRAMD1B, EPS8, NCOR2, LRP10, CANX, MAP1B, DNAAF9, TAOK1, MLPH,
JUP, KMT5B, SLC7A11, PMEPA1, ARHGAP26, PRPF8, LRMDA, GULP1, SERINC5, BCAS3, UBE2R2, ABCC4, FTL, FMNL2, LDLR, RPS19, XRCC5, ACYP2, SLC23A1, ARHGAP12, VDAC2, KTN1, MLLT3, CYP24A1, ATXN3,
YWHAZ, FTH1, P4HB, FCGBP, ATM, CPLANE1, CDR2, KRT7, ITFG1, RPL19, RPS21, NUCKS1, SNRNP70, ARFGEF2, FNDC3A, RIN2, CAMKMT, AP3B1, SPATS2, PATJ, RPL8, NCEH1, MICU1, CAMK1D, FILIP1,
RAPH1, TRIO, SH3D19, TMCC1, TKT, STX8, CEP128, SEL1L, AKAP9, PDLIM5, PCM1, TPI1, GPX2, TRPM7, LRPPRC, TM4SF1, SLC22A3, ARMH3, SLC38A1, ZNF638, SCAF11, CD151, SHLD1, RREB1, ATP2A2,
PCNX2, NR4A2, MGLL, HSP90B1, GBE1, WDR59, GOLGB1, PAPSS2, ACER3, NBEA, ANKIB1, COMMD10, SMAD2, PDE8A, PTP4A1, UBAP2, GOLGA4, NEMF, RAB5A, PCYOX1, ELMO1, PTGR1, ZNF518A, AHNAK2, MDM2,
NHSL1, RBM6, FAF1, SCN9A, NAA50, TNRC6A, IRS2, NIPBL, TRA2A, CSTPP1, PPP1R21, PDIA4, KDM5B, SCN8A, TJP1, LARP4B, OGA, FGB, BPTF, KLHL5, BRAF, TAPBP, AKR1C1, PIK3C2A, TTC7A,
ST6GAL2, KDELR1, SEC23A, RPL15, IGFBP3, NUCB1, MUSK, PIKFYVE, APPBP2, PCED1B, LLGL2, MPRIP, SLC38A2, RABEP1, VPS54, AKAP12, MACROD2, CDK13, ATOSA, SETBP1, TACC1, PHF21A, CALD1, SSR3, REPS1,
GCC2, TMEM87A, TP63, RASSF8, LASP1, SHANK2, APBB2, ETNK1, PLD5, ITPRIPL2, PLS3, GSPT1, AKR1C3, CYSTM1, RFWD3, LHFPL2, ZSWIM6, CLTC, SEC31A, SMAD5, FLNA, PI4KA, ZSWIM7, RBBP8, SLC1A5,
DDX27, CAPNS1, C19orf12, MTCL1, ATP1B1, CORO2A, TMEM156, EIF2AK2, VEZT, POLG2, KDM5A, KIAA0319L, NEBL, PPP4R3A, MARK3, ABR, CYP20A1, ZNF652, SMG1, DGKG, ALDH2, NTN4, PPIA, SLC4A4, SLC35B4,
ALDH3A2, NAP1L1, HOMER2, TUG1, TET3, GRID1, XRN1, BRD4, CPT1A, RAB11FIP3, UTY, CSDE1, AHI1, ZDHHC17, PECR, UPF3B, OSBPL10, TMC5, DST, OPHN1, KIF13B, PPARG, SGCD, RBFOX2, DHX57,
SERGEF, YBX3, HADHA, FAF2, SECISBP2L, RGS17, ATP5MC2, EIF3B, STIM1, FAU, MSI2, FGG, ERMP1, TMEM65, RALGAPA1, KMT2E, MYO6, MACROH2A1, ST8SIA4, MAP7, ANKRD27, R3HDM1, COX6B1, UPF2, SSR2,
B4GALT1, PON2, WNT7B, PLAAT3, UNK, UBE4A, LRRK2, ZNF618, SIN3A, HIBADH, ECI1, MORF4L1, LITAF, PSEN1, NGLY1, GART, TGFB2, AP2A2, USP25, HS2ST1, APP, PHLPP2, NR1D2, SIRT1, TAOK3,
STRN3, CMSS1, LGALS12, PLD3, LAMP2, VIM, SBF2, PHLPP1, MYRF, VPS35, ARHGDIA, SESTD1, SPRED1, AOPEP, CCNT1, PTPRM, ZNRF1, NUMA1, WDR44, YWHAB, CREB3L2, KDM4B, PTPRG, ABCC1, AIMP2,
LRCH1, IDH1, HKDC1, TMEM41B, MRRF, PIR, COG4, PLXNA2, RBM33, CEP350, MTA3, AATF, SMCHD1, FKBP1A, FOXK2, PDCD6IP, XBP1, ITGA6, ZMPSTE24, TIAL1, JMJD1C, QTMAN, ALCAM, FGFR1, ADAM17,
NPM1, UBE2H, VPS13C, SNX9, ERH, ARMC9, ASPHD1, KIF3B, RHOBTB3, SH3RF1, LIMA1, RNF213, RAP1B, FBXL2, THRB, ACTR2, KIF13A, LDLRAD4, RIOK3, RPL23, ACIN1, RPS20, UGGT1, PNISR, KIAA0232,
PLCB4, AUP1, PAFAH1B1, TM9SF3, ENSA, TLK1, GFPT1, TP53, UEVLD, DOCK9, IRS1, USP36, RND1, KIFC3, RAB31, RUFY2, SERINC3, SMARCC1, PARM1, EEF1D, PARK7, RPS29, RPN2, OPA3, ZC3H3,
UBQLN1, CCT4, SND1, SLC30A5, ZC3HAV1, SSR1, BICRAL, RABGAP1, ANAPC11, RPS6KB1, SLC4A7, WDFY3, PDPR, RNF103-CHMP3, UBR1, ITSN1, KIF1C, GARNL3, AKT2, UBE2L3, ARID1B, SPRED2, RPS6, DSG2, TBCD,
LDHB, SUPT6H, EIF3K, SYT17, ADNP, TPM4, NUCB2, STX5, PTPRF, FGD6, ARFGEF1, SH3PXD2A, AMOTL1, UBR3, CAPN7, FYCO1, WWP2, PGRMC2, IGSF11, CDYL, USP54, CENPV, MYADM, LINGO2, ACBD3
